CPC006 NOMO1 6H-manumycin a-9.08
Homo sapiens, Enrichr library LINCS L1000 Chem Pert

Set type: genes differentially expressed after treatment with a drug or compound
Resource: https://clue.io/

Up-regulated or higher (114):
ACAN, ADAM11, AKAP13, AKAP8L, ALMS1, ALOX5AP, ANKRA2, ANXA2P1, APEH, ASCC1, ASRGL1, ATG4B, ATP2B3, BAP1, BEX4, BSPRY, C1orf56, C5, CAPRIN1, CCL25, CD84, CDC14B, CDHR1, CEP68, CEP76,
CFAP298, CFH, CIB2, CLU, CNGB3, CRBN, CTNNAL1, CUL9, CYLD, CYP2R1, CYP2W1, DCTD, DDX28, DHFR, DICER1, DPM2, DTL, EDEM3, ENPP1, ENSA, ERLIN1, ETV2, EXT1, FAM234B, FBXO9,
FN1, FNBP1, GATD3, GOLGA2, GRID2, GULP1, HAX1, HBB, HDAC5, HMGN4, HNRNPA3, HOMER2, HSP90B1, HTR5A, HUS1, IGHM, INF2, ING1, IQCH, IRS1, ISYNA1, ITGA8, ITGB5, JMJD7, JUN,
KAT8, KLHL21, LGMN, LOXL1, MAIP1, MAP2K2, MEIS3P1, MELK, MIA2, MPC2, MT1G, NBR1, NCR3, NR0B2, NREP, PHGDH, PKP3, POLE2, POU3F2, PPIB, PPID, PTK2B, PTMA, RENBP, RETREG2,
RFC2, RITA1, SLC19A4P, SMC1A, SNCA, SOS2, STIMATE, SUB1, TBC1D1, TGFB2, UBE3B, VWA7, YJU2, ZNF586

Down-regulated or lower (76):
- ABHD5 (abhydrolase domain containing 5, lysophosphatidic acid acyltransferase)
- GATA3 (GATA binding protein 3)
- ACSL5 (acyl-CoA synthetase long chain family member 5)
- AOAH (acyloxyacyl hydrolase)
- KCNQ1 (potassium voltage-gated channel subfamily Q member 1)
- BOP1 (BOP1 ribosomal biogenesis factor)
- IL15 (interleukin 15)
- CDC25A (cell division cycle 25A)
- FEM1B (fem-1 homolog B)
- ARL6IP4 (ARF like GTPase 6 interacting protein 4)
- DFFB (DNA fragmentation factor subunit beta)
- LPAR2 (lysophosphatidic acid receptor 2)
- ZNF862 (zinc finger protein 862)
- GZMB (granzyme B)
- ARMH3 (armadillo like helical domain containing 3)
- ZMYM2 (zinc finger MYM-type containing 2)
- LPGAT1 (lysophosphatidylglycerol acyltransferase 1)
- BTBD3 (BTB domain containing 3)
- CHRNG (cholinergic receptor nicotinic gamma subunit)
- ZNHIT2 (zinc finger HIT-type containing 2)
- ZNF33B (zinc finger protein 33B)
- ZNF83 (zinc finger protein 83)
- ZNHIT3 (zinc finger HIT-type containing 3)
- CLTB (clathrin light chain B)
- PRKAR1A (protein kinase cAMP-dependent type I regulatory subunit alpha)
- IKBKB (inhibitor of nuclear factor kappa B kinase subunit beta)
- SLC26A1 (solute carrier family 26 member 1)
- ZNHIT6 (zinc finger HIT-type containing 6)
- DSP (desmoplakin)
- F7 (coagulation factor VII)
- WSB1 (WD repeat and SOCS box containing 1)
- ERBB2 (erb-b2 receptor tyrosine kinase 2)
- ADRA1A (adrenoceptor alpha 1A)
- AHNAK (AHNAK nucleoprotein)
- ANO2 (anoctamin 2)
- ACOT7 (acyl-CoA thioesterase 7)
- GPAA1 (glycosylphosphatidylinositol anchor attachment 1)
- ZNF783 (zinc finger protein 783)
- PRR16 (proline rich 16)
- ATP6V0E1 (ATPase H+ transporting V0 subunit e1)
- ABCG1 (ATP binding cassette subfamily G member 1)
- DHRS2 (dehydrogenase/reductase 2)
- ASB1 (ankyrin repeat and SOCS box containing 1)
- S100A13 (S100 calcium binding protein A13)
- ACO2 (aconitase 2)
- BBS4 (Bardet-Biedl syndrome 4)
- CADM1 (cell adhesion molecule 1)
- CD7 (CD7 molecule)
- POLR2K (RNA polymerase II, I and III subunit K)
- ARF1 (ARF GTPase 1)
- ARAP2 (ArfGAP with RhoGAP domain, ankyrin repeat and PH domain 2)
- CHD3 (chromodomain helicase DNA binding protein 3)
- FBRS (fibrosin)
- ASMT (acetylserotonin O-methyltransferase)
- ZNF79 (zinc finger protein 79)
- RREB1 (ras responsive element binding protein 1)
- TSR3 (TSR3 ribosome maturation factor)
- BCAT1 (branched chain amino acid transaminase 1)
- PPP2R3C (protein phosphatase 2 regulatory subunit B''gamma)
- ATG3 (autophagy related 3)
- CAD (carbamoyl-phosphate synthetase 2, aspartate transcarbamylase, and dihydroorotase)
- B4GALT1 (beta-1,4-galactosyltransferase 1)
- GNL3L (G protein nucleolar 3 like)
- CCDC81 (coiled-coil domain containing 81)
- LGR4 (leucine rich repeat containing G protein-coupled receptor 4)
- LCOR (ligand dependent nuclear receptor corepressor)
- SMARCC1 (SWI/SNF related BAF chromatin remodeling complex subunit C1)
- PIK3C3 (phosphatidylinositol 3-kinase catalytic subunit type 3)
- IKBKE (inhibitor of nuclear factor kappa B kinase subunit epsilon)
- ANKRD2 (ankyrin repeat domain 2)
- CD68 (CD68 molecule)
- B4GALT3 (beta-1,4-galactosyltransferase 3)
- PCM1 (pericentriolar material 1)
- ELK4 (ETS transcription factor ELK4)
- RAP1GAP (RAP1 GTPase activating protein)
- GDPD5 (glycerophosphodiester phosphodiesterase domain containing 5)
